Organism: Homo sapiens
Source: Enrichr library LINCS L1000 CRISPR KO Consensus Sigs
Set type: genes differentially expressed after knockdown, knockout, mutation or overexpression of the named gene
Resource: https://maayanlab.cloud/sigcom-lincs/#/Download

Up-regulated or higher (245):
PDE2A, CDKN1C, EHBP1L1, NPTN, PLXNB2, EIF1AY, AGR2, SLN, THOC6, FBXO3, DACH1, GATA6, HMGN5, LPCAT1, LGR4, ZBED2, RRM2, DEFA5, CA3, DSE, AMIGO2, TPI1, CREG1, ARPP19, GALNT3,
GPX3, P3H2, EIF3B, CDS1, CHST12, TTN, PTPN13, TSPAN12, SMAD7, PI4KA, COL14A1, QPRT, TGFBI, PHTF2, FZD5, CCNG2, BAD, SNAP23, MET, PROCR, TMEM123, ST6GALNAC5, PDE10A, CARD10, NUSAP1,
INPP5A, CKM, TARDBP, MMP2, NPY, CHST15, SLC37A4, ATP2A2, FBXO21, DAPK1, IGF2BP3, AKR1C2, TMSB15A, CYP3A5, PCGF3, PPM1B, RAB8A, FAM13A, AKR1C1, SLC7A8, SST, SRP54, NXN, KDM5D, MEST,
TPSB2, YBX3, COMP, FST, ARNT2, TNNC2, RAD51AP1, ACTG2, PRKCI, TNNI2, IL1R1, NDNF, RPS4Y1, NPTX2, CADM1, DGKZ, MIF, INSIG2, ASNS, CHIC2, RERE, TNNT1, MIOS, EMX2, PPP1R3C,
SLC14A1, FOXF1, PHACTR2, RAP1GAP2, MYL2, YTHDC1, AKAP8, AKT1, HEPH, PDLIM3, CHN1, AKR1C3, LAMA5, TNNI1, ACTA1, ELF4, TENT4A, DYNC2H1, MOSPD1, PPP3CA, GLS, CERK, CCND2, F2RL1, WTAP,
TCF21, CILP, PLA2G2A, PAEP, PDLIM5, CRY1, CSRP3, SMTN, GSTA1, SLC38A1, CDC42EP3, TUFT1, ATP2B1, DEPTOR, PKP2, DVL1, COL4A5, PACSIN2, ANXA4, TPSAB1, PFKM, KIAA0232, TGFB1, NBL1, MMP10,
CENPM, MYOT, RNF6, TSPAN9, PLEKHA5, MB, PENK, APOC3, CYTH1, STK26, SH3BGRL, SLC3A1, VCAM1, ABCB6, ELN, PAFAH1B1, KLHL41, TNFRSF14, FLRT3, RTN2, SUB1, MTRR, FGFR3, C1QTNF3, NUDT9,
ATP2A1, KRT20, DGCR2, RNPS1, LPCAT4, CHAC1, PRKCZ, SPINK1, KRT19, TSPAN13, SHMT2, PTPN3, CDK11A, CNN1, ALDOB, SEC16A, BMI1, HIC2, COL4A6, ACTC1, ABCC4, DDAH1, MGAM, SUN1, EFR3A,
SIK1, NMU, SLC1A1, SLC6A8, NECTIN3, MTCL1, ZBTB18, SSBP2, OSR2, LOXL1, TES, THAP7, MAP7, MYL1, SEMA3F, LUC7L3, TMPRSS3, PPP1CA, MN1, MYRF, PPP4C, SI, ORC1, S100P, ARFGAP3,
FGFR2, KCNK1, FABP6, CALB1, FBLN1, DES, SLC7A1, ADARB1, SLC38A2, CPE, CD9, CD46, TMEM131, MYH2, RXRA, MICALL2, GNA11, MGLL, HS2ST1, ALOX5

Down-regulated or lower (243):
PRAME, SERPINB2, SCG2, ESR1, PIK3C3, ATP6V0E2, IFI16, EIF5, GPM6B, CXCL13, SORD, BHLHE41, RGS4, CHL1, CTSS, HLA-DRB1, DPH5, RBP1, FCGBP, RBMS1, MT1HL1, MATN2, RCAN1, PNMA8A, SERPINA3,
LTB, S100B, MT2A, TKT, SERPINB4, MRPS16, CD3D, TRIM22, LOXL2, BBOX1, XPO7, BPIFA1, PEBP1, PLP1, KLF6, NDRG2, LY6D, COG7, ZNF264, MXRA5, SCG5, BEX4, RARRES1, NPIPB3, CLEC7A,
CD93, SOX10, FMO1, DSP, CLDN8, TF, FCMR, BCL2A1, ASCL1, FN1, LCP1, PRKCA, LST1, CCL5, LGALS3BP, CLEC11A, SLC25A37, GABRP, HLA-DRA, PHLDA1, PCDH9, SLC16A2, ADA2, ETS1, PNMA2,
SELL, ROPN1B, FAR2, CX3CR1, BEX1, PPIF, TOX, TCF7, MT1H, OPHN1, ETFB, RHOH, LAIR1, CRABP2, ERLIN2, LAMP3, RGS1, TUBB2B, DEFB4A, FGF1, RASSF2, SLA, RELB, NRN1, LCP2,
NEBL, SYT11, PMAIP1, ISG20, IPO7, CDH19, S100A9, MMP12, PEG3, MT1G, CHI3L1, IFI27, ADM, GIMAP4, EIF2S3, TUBB6, C3, EMP1, PLPBP, SLC17A5, KRT14, UCHL1, LSM5, ABCA8, TUBB2A,
MARCKS, MME, GBP1, TYRP1, SLC5A6, FAM171A1, PI3, MT1E, TMEM45A, RGS10, PRKCQ, SLC2A3, BPHL, ARHGEF6, PHLDA2, LTF, CXCL8, C5AR1, MIA, MPDZ, VIM, OGFOD1, LY96, CXCL12, IRS2,
PRPH, SLC26A2, GLDC, AIM2, PMP2, S100A7, KRT5, RUBCNL, OXTR, RRAGA, TNFSF10, PLEKHB1, LRP4, CD53, IFI44L, DEFB1, HLA-DQA1, PRKAR2B, ABLIM1, POU2AF1, CDH3, WDR7, SRPX2, MAGT1, FMO2,
HOXB2, LPL, KRT15, RASSF4, SFRP1, EGR1, MGP, MMP9, TREM1, AP1S2, PTPRN2, SLC4A4, CD52, CEACAM5, RRM1, ALOX5AP, CHI3L2, THBS2, AKIRIN1, FABP5, MRPL23, CRK, SCNN1B, CEACAM7, MSN,
NEFM, CRABP1, IFIT3, FYB1, GSPT2, PTX3, SPARC, ANXA1, EGR2, SCD5, NAMPT, FABP7, CSTA, SLC43A3, MAL, MMP1, MYH10, TNFAIP3, EIF5A, PLAUR, S100A8, KLK10, CD14, SERPINA1, TXLNA,
KRT1, GIMAP5, IKBKE, AZGP1, CTSB, CD3E, MRPS33, MT1X, ADH1B, PADI2, RBBP4, CFI, HERPUD1, IL7R, PRNP, AK4, MARCKSL1, ZMAT3

Set: SOAT1
